# LJP005 HA1E 24H-GSK-1059615-0.37

Organism: Homo sapiens
Source: Enrichr library LINCS L1000 Chem Pert
Set type: genes differentially expressed after treatment with a drug or compound
Resource: https://clue.io/

Up-regulated or higher (52):
- ADGRG6 (adhesion G protein-coupled receptor G6)
- TMEFF1 (transmembrane protein with EGF like and two follistatin like domains 1)
- EIF2S3 (eukaryotic translation initiation factor 2 subunit gamma)
- PDLIM5 (PDZ and LIM domain 5)
- GADD45B (growth arrest and DNA damage inducible beta)
- NOTCH1 (notch receptor 1)
- COL8A2 (collagen type VIII alpha 2 chain)
- SOX4 (SRY-box transcription factor 4)
- RPS27L (ribosomal protein S27 like)
- ALDH1A3 (aldehyde dehydrogenase 1 family member A3)
- ACTA2 (actin alpha 2, smooth muscle)
- ECM1 (extracellular matrix protein 1)
- CEACAM6 (CEA cell adhesion molecule 6)
- ZNF423 (zinc finger protein 423)
- TGIF1 (TGFB induced factor homeobox 1)
- AMOTL2 (angiomotin like 2)
- PALLD (palladin, cytoskeletal associated protein)
- HSD17B11 (hydroxysteroid 17-beta dehydrogenase 11)
- COQ8A (coenzyme Q8A)
- GSN (gelsolin)
- LOC100272216
- CDKN1A (cyclin dependent kinase inhibitor 1A)
- SPINK1 (serine peptidase inhibitor Kazal type 1)
- NXN (nucleoredoxin)
- EDN1 (endothelin 1)
- CD99 (CD99 molecule (Xg blood group))
- ATP9A (ATPase phospholipid transporting 9A)
- JUP (junction plakoglobin)
- RNASE4 (ribonuclease A family member 4)
- BCL6 (BCL6 transcription repressor)
- TSPAN13 (tetraspanin 13)
- TNS1 (tensin 1)
- COL5A2 (collagen type V alpha 2 chain)
- MXRA7 (matrix remodeling associated 7)
- HDAC6 (histone deacetylase 6)
- TCF4 (transcription factor 4)
- ELN (elastin)
- ASPN (asporin)
- COMP (cartilage oligomeric matrix protein)
- SULF1 (sulfatase 1)
- MN1 (MN1 proto-oncogene, transcriptional regulator)
- DPYSL2 (dihydropyrimidinase like 2)
- ADO (2-aminoethanethiol dioxygenase)
- DKK1 (dickkopf Wnt signaling pathway inhibitor 1)
- MEIS2 (Meis homeobox 2)
- TMSB15A (thymosin beta 15A)
- IRS2 (insulin receptor substrate 2)
- TIMP3 (TIMP metallopeptidase inhibitor 3)
- SLC11A2 (solute carrier family 11 member 2)
- PLSCR4 (phospholipid scramblase 4)
- MMP11 (matrix metallopeptidase 11)
- BGN (biglycan)

Down-regulated or lower (58):
AOC1, HK1, TMED5, CD163, CLU, DHCR24, CXCL14, DEPTOR, SFRP1, NTRK2, NEBL, YARS1, DLK1, GPI, NFIL3, SOD2, ME1, H2AC6, CPA3, HMOX1, TNC, DDIT4, ACSL1, GPD1L, PSMB8,
PGK1, CD47, AK4, CPVL, AMMECR1, LAPTM4B, PGM1, DHCR7, PLPP3, FKBP4, NID2, UXS1, SERPINE2, FAH, SRGN, GUCY1A1, RRAGD, FCER1A, PAX8, PTDSS1, SUB1, CTSC, LRRC17, RPL37A, PDGFRA,
MMP12, IFRD1, BNIP3, INSIG1, GSPT1, PLAT, QPRT, SCARB1
